Organism: Homo sapiens
Source: Harmonizome dataset Tahoe Therapeutics Tahoe 100M Perturbation Atlas
Set type: drug perturbation
Association: gene-drug perturbation associations by differential expression of gene following drug perturbation
Measurement: gene expression by RNA-seq

Increased expression (100):
- AKAP12 (A-kinase anchoring protein 12)
- DTNA (dystrobrevin alpha)
- PABPC1 (poly(A) binding protein cytoplasmic 1)
- ERRFI1 (ERBB receptor feedback inhibitor 1)
- PLOD2 (procollagen-lysine,2-oxoglutarate 5-dioxygenase 2)
- NUP58 (nucleoporin 58)
- P4HA1 (prolyl 4-hydroxylase subunit alpha 1)
- SPAG9 (sperm associated antigen 9)
- MMP12 (matrix metallopeptidase 12)
- PPP3CA (protein phosphatase 3 catalytic subunit alpha)
- CALM1 (calmodulin 1)
- CD109 (CD109 molecule)
- PBX3 (PBX homeobox 3)
- UBR5 (ubiquitin protein ligase E3 component n-recognin 5)
- IGF2BP2 (insulin like growth factor 2 mRNA binding protein 2)
- USP34 (ubiquitin specific peptidase 34)
- ADAM9 (ADAM metallopeptidase domain 9)
- HSP90AB1 (heat shock protein 90 alpha family class B member 1)
- TPM3 (tropomyosin 3)
- LIMS1 (LIM zinc finger domain containing 1)
- EPB41L2 (erythrocyte membrane protein band 4.1 like 2)
- KTN1 (kinectin 1)
- MED13L (mediator complex subunit 13L)
- SLC2A3 (solute carrier family 2 member 3)
- PTK2 (protein tyrosine kinase 2)
- ATP13A3 (ATPase 13A3)
- UBA6 (ubiquitin like modifier activating enzyme 6)
- PICALM (phosphatidylinositol binding clathrin assembly protein)
- APLP2 (amyloid beta precursor like protein 2)
- FMNL2 (formin like 2)
- PHIP (PHIP subunit of CUL4-Ring ligase complex)
- WDR43 (WD repeat domain 43)
- ZEB1 (zinc finger E-box binding homeobox 1)
- TOP2A (DNA topoisomerase II alpha)
- TXNIP (thioredoxin interacting protein)
- DST (dystonin)
- RNF145 (ring finger protein 145)
- GLS2 (glutaminase 2)
- MSN (moesin)
- KIF5B (kinesin family member 5B)
- TANC2 (tetratricopeptide repeat, ankyrin repeat and coiled-coil containing 2)
- NPM1 (nucleophosmin 1)
- YES1 (YES proto-oncogene 1, Src family tyrosine kinase)
- PGK1 (phosphoglycerate kinase 1)
- ITGB1 (integrin subunit beta 1)
- CXCL8 (C-X-C motif chemokine ligand 8)
- SET (SET nuclear proto-oncogene)
- OGT (O-linked N-acetylglucosamine (GlcNAc) transferase)
- PSMD14 (proteasome 26S subunit, non-ATPase 14)
- TNPO1 (transportin 1)
- SCAF11 (SR-related CTD associated factor 11)
- RBPJ (recombination signal binding protein for immunoglobulin kappa J region)
- RBM25 (RNA binding motif protein 25)
- PPFIBP1 (PPFIB scaffold protein 1)
- KDM2A (lysine demethylase 2A)
- ASPH (aspartate beta-hydroxylase)
- ZNF638 (zinc finger protein 638)
- TPM4 (tropomyosin 4)
- PTMA (prothymosin alpha)
- KPNB1 (karyopherin subunit beta 1)
- HELZ (helicase with zinc finger)
- PPP1R12A (protein phosphatase 1 regulatory subunit 12A)
- NCKAP1 (NCK associated protein 1)
- TBL1XR1 (TBL1X/Y related 1)
- MACF1 (microtubule actin crosslinking factor 1)
- PPP2R2A (protein phosphatase 2 regulatory subunit Balpha)
- KHDRBS3 (KH RNA binding domain containing, signal transduction associated 3)
- PTPRG (protein tyrosine phosphatase receptor type G)
- PPP1R15A (protein phosphatase 1 regulatory subunit 15A)
- FN1 (fibronectin 1)
- RND3 (Rho family GTPase 3)
- ARHGAP32 (Rho GTPase activating protein 32)
- JMJD1C (jumonji domain containing 1C)
- PRKG1 (protein kinase cGMP-dependent 1)
- CCNL1 (cyclin L1)
- QKI (QKI, KH domain containing RNA binding)
- MYO6 (myosin VI)
- MBNL1 (muscleblind like splicing regulator 1)
- MED13 (mediator complex subunit 13)
- DDHD1 (DDHD domain containing 1)
- YBX3 (Y-box binding protein 3)
- KDM3A (lysine demethylase 3A)
- MXI1 (MAX interactor 1, dimerization protein)
- OSBPL8 (oxysterol binding protein like 8)
- TTC3 (tetratricopeptide repeat domain 3)
- ITGA6 (integrin subunit alpha 6)
- PPP4R2 (protein phosphatase 4 regulatory subunit 2)
- RAB8B (RAB8B, member RAS oncogene family)
- PCNX1 (pecanex 1)
- LUC7L3 (LUC7 like 3 pre-mRNA splicing factor)
- ACTR3 (actin related protein 3)
- MAP3K2 (mitogen-activated protein kinase kinase kinase 2)
- NBAS (NBAS subunit of NRZ tethering complex)
- FBXW7 (F-box and WD repeat domain containing 7)
- KMT2C (lysine methyltransferase 2C)
- CSPP1 (centrosome and spindle pole associated protein 1)
- WDR45B (WD repeat domain 45B)
- USP3 (ubiquitin specific peptidase 3)
- KMT2E (lysine methyltransferase 2E (inactive))
- ITPRID2 (ITPR interacting domain containing 2)

Decreased expression (100):
- GAPDH (glyceraldehyde-3-phosphate dehydrogenase)
- TMSB10 (thymosin beta 10)
- ACTG1 (actin gamma 1)
- LOC112694756 (uncharaterized LOC112694756)
- FTL (ferritin light chain)
- NEDD4L (NEDD4 like E3 ubiquitin protein ligase)
- RPL23 (ribosomal protein L23)
- OSMR (oncostatin M receptor)
- TPT1 (tumor protein, translationally-controlled 1)
- RPLP1 (ribosomal protein lateral stalk subunit P1)
- VIM (vimentin)
- FLNA (filamin A)
- MDM2 (MDM2 proto-oncogene)
- RPL12 (ribosomal protein L12)
- EEF2 (eukaryotic translation elongation factor 2)
- RPL26 (ribosomal protein L26)
- CAVIN1 (caveolae associated protein 1)
- PDE4D (phosphodiesterase 4D)
- RPL35A (ribosomal protein L35a)
- RPS6 (ribosomal protein S6)
- VCL (vinculin)
- CD44 (CD44 molecule (IN blood group))
- GLIPR1 (GLI pathogenesis related 1)
- SMAD3 (SMAD family member 3)
- SAMD3 (sterile alpha motif domain containing 3)
- RPL37A (ribosomal protein L37a)
- PTCHD4 (patched domain containing 4)
- NDRG1 (N-myc downstream regulated 1)
- TRIO (trio Rho guanine nucleotide exchange factor)
- IFI16 (interferon gamma inducible protein 16)
- RPS24 (ribosomal protein S24)
- SIPA1L1 (signal induced proliferation associated 1 like 1)
- RPLP0 (ribosomal protein lateral stalk subunit P0)
- GPC6 (glypican 6)
- PCDH11X (protocadherin 11 X-linked)
- RPL30 (ribosomal protein L30)
- KLF7 (KLF transcription factor 7)
- HSP90AA1 (heat shock protein 90 alpha family class A member 1)
- CFAP251 (cilia and flagella associated protein 251)
- HSPA5 (heat shock protein family A (Hsp70) member 5)
- DPYD (dihydropyrimidine dehydrogenase)
- STAT1 (signal transducer and activator of transcription 1)
- RPL36 (ribosomal protein L36)
- HSP90B1 (heat shock protein 90 beta family member 1)
- RACK1 (receptor for activated C kinase 1)
- TNNC1 (troponin C1, slow skeletal and cardiac type)
- RPL13A (ribosomal protein L13a)
- IMMP2L (inner mitochondrial membrane peptidase subunit 2)
- PLEC (plectin)
- RNF213 (ring finger protein 213)
- ERBIN (erbb2 interacting protein)
- RUNX1 (RUNX family transcription factor 1)
- LSAMP (limbic system associated membrane protein)
- MAP1B (microtubule associated protein 1B)
- RIGI (RNA sensor RIG-I)
- NLGN1 (neuroligin 1)
- PLCB1 (phospholipase C beta 1)
- FRMD6 (FERM domain containing 6)
- NFKBIZ (NFKB inhibitor zeta)
- RPS19 (ribosomal protein S19)
- RPS20 (ribosomal protein S20)
- RIMS2 (regulating synaptic membrane exocytosis 2)
- ZBTB20 (zinc finger and BTB domain containing 20)
- FOXP1 (forkhead box P1)
- ACTN1 (actinin alpha 1)
- RBMS3 (RNA binding motif single stranded interacting protein 3)
- NACA (nascent polypeptide associated complex subunit alpha)
- CALD1 (caldesmon 1)
- EIF2AK2 (eukaryotic translation initiation factor 2 alpha kinase 2)
- CHD9 (chromodomain helicase DNA binding protein 9)
- BRIP1 (BRCA1 interacting DNA helicase 1)
- ETV6 (ETS variant transcription factor 6)
- RPL38 (ribosomal protein L38)
- ALPK2 (alpha kinase 2)
- PMP22 (peripheral myelin protein 22)
- ITGA3 (integrin subunit alpha 3)
- NT5E (5'-nucleotidase ecto)
- NALF1 (NALCN channel auxiliary factor 1)
- RPL27A (ribosomal protein L27a)
- RPS16 (ribosomal protein S16)
- RPS8 (ribosomal protein S8)
- PRRC2B (proline rich coiled-coil 2B)
- CAV1 (caveolin 1)
- WNT2B (Wnt family member 2B)
- SP100 (SP100 nuclear body protein)
- TENM2 (teneurin transmembrane protein 2)
- RPS14 (ribosomal protein S14)
- CCDC91 (coiled-coil domain containing 91)
- PRELID2 (PRELI domain containing 2)
- ATG7 (autophagy related 7)
- EGFR (epidermal growth factor receptor)
- NTM (neurotrimin)
- TRPS1 (transcriptional repressor GATA binding 1)
- RPL9 (ribosomal protein L9)
- MBD5 (methyl-CpG binding domain protein 5)
- PKM (pyruvate kinase M1/2)
- HMGA1 (high mobility group AT-hook 1)
- EIF4G3 (eukaryotic translation initiation factor 4 gamma 3)
- LATS2 (large tumor suppressor kinase 2)
- BMAL2 (basic helix-loop-helix ARNT like 2)

Set: Phenylephrine (hydrochloride)_LOX-IMVI
Phenylephrine (hydrochloride) perturbation in LOX-IMVI cell line (Tahoe Therapeutics)
